CPC010 HEPG2 6H-BRD-K06765193-10.0
Homo sapiens, Enrichr library LINCS L1000 Chem Pert

Set type: genes differentially expressed after treatment with a drug or compound
Resource: https://clue.io/

Up-regulated or higher (104):
AASS, ACTG1, ADH5, AHSA1, AK2, AKAP8L, ALDH3A2, ALDOB, ANK1, ANKRA2, ANXA2P1, AP2S1, APEH, APOE, AQP1, ARHGAP12, ARPC2, ATP6V1C1, BDH2, BNC2, BNIP3, BSPRY, C5, CACNA1B, CALM3,
CAPG, CCHCR1, CCKAR, CCL25, CD40, CDH3, CDHR1, CDV3, CEP76, COQ8A, CRBN, CREB1, CREBL2, CTF1, CYLD, CYP2J2, DDX31, DICER1, DKK3, DNAI2, DNASE1L1, DTNB, DYRK1B, EDEM3, EML3,
ENDOU, ERAP1, ERG, ERLIN1, FKSG49, FOXC2, GABPB1, GAS2, GPR22, HADHA, HEBP1, HEMK1, HFE, HLF, HLTF, HMOX1, HNF4G, HOMER2, HSP90B1, HSPH1, IFNA14, IGHM, IL12A, INVS, ITGB3BP,
JPT2, KIF5C, KLHL21, LAP3, LDLRAP1, LOXL1, LRRC14, MELK, NPAS2, NPHS1, NREP, PHGDH, PKP3, PNMA2, PTK2B, REEP5, RNF34, SH3BP5, SLC25A13, SLC5A6, SNHG32, SYNGR3, TADA3, TAF4, TBC1D1,
UBE2C, UBQLN2, UTP25, ZNF586

Down-regulated or lower (68):
SRCAP, AFF1, BAHD1, CD164, GGCX, AICDA, WDR26, CIB2, GRK3, BCL2, CEP135, BBIP1, CAPRIN2, ATP9A, FUT6, BLMH, HESX1, STAMBP, KRT31, BLOC1S1, SPAG1, DPYSL4, PIN1P1, BCLAF1, CDH2,
CRYZ, CAPNS1, CCR1, TGFB1, IL16, BABAM2, BUB1, COPS8, GAB2, BCL2A1, STAT5B, PLK1, CPSF7, GM2A, PIGF, LRRC15, CTTN, ICAM3, BLNK, FGA, NCK2, CD40, ASCL1, RMC1, OXCT1,
ANKRD46, LSR, HIP1R, ADAMTS8, DCK, CAPRIN1, ARID3B, BAD, LHFPL6, KAZN, BHLHE41, ADO, CDK6, COPB2, TARBP1, CLPP, EGFR, CD58
